# AA-66-PC55_0.1uM

Organism: Homo sapiens
Source: Harmonizome dataset NIBR DRUG-seq U2OS MoA Box Gene Expression Profiles
Set type: drug perturbation
Association: gene-drug perturbation associations by differential expression of gene following drug perturbation
Measurement: gene expression by RNA-seq

Dose=0.1uM, 9-Azapaullone, CDK9/Cyclin T1 Inhibitors;Glycogen Synthase Kinase 3 (GSK-3) Inhibitors targeting CCNT1, CDK9, GSK3A (Novartis, 54582100)

Increased expression (8):
JPT1, BLVRB, RPS9, PGP, RPS11, LSM7, RPL11, CDC20

Link: https://pubchem.ncbi.nlm.nih.gov/compound/54582100
